Organism: Homo sapiens
Source: Enrichr library LINCS L1000 Chem Pert Consensus Sigs
Set type: genes differentially expressed after treatment with a drug or compound
Resource: https://maayanlab.cloud/sigcom-lincs/#/Download

Up-regulated or higher (247):
GCNT2, VDAC3, NFKBIE, TSC22D1, APOA1, FEN1, CORO1C, CDH2, TSPAN4, ARPC5, ACOT9, MRTO4, SSR3, DHRS2, PDE4B, BCAM, KRT23, PNO1, PPID, SSX1, NDFIP1, TFRC, ORC1, MICAL2, KYNU,
CHCHD2, IDO1, VBP1, CCL8, WDR1, CCNA2, NPR3, PTHLH, HBB, NCALD, C1QBP, VLDLR, LBP, FXYD2, ARG2, CYTL1, LPAR6, GNAS, TLN1, RTN2, MYBL1, SELL, MCM10, CSGALNACT1, PDGFC,
FKBP14, IL6, OSMR, CCNB2, SMYD2, CADM1, GPX3, MPO, VSIG4, PLPPR1, ATP13A3, SPDL1, HBD, ADSL, STARD7, HAPLN1, FCER1A, OBSL1, DDX47, PTGS2, SRP72, FKBP1A, TFPI2, GTF2I, DNAJA3,
BAG2, DIPK1A, GATC, PPP2R3C, NCAPD3, PLK1, TFPI, NCOA4, ADM, TNFRSF12A, GSPT1, BIRC5, TNFSF10, SLC14A1, RRM2, ATAD2, CCNB1, RAB33A, CDC42, MRPL12, APOA2, SOCS1, GYG1, CCT4, CALD1,
PFKP, TGFB1, IGFBP3, MBL2, NOX4, LGALS2, TMEM158, NVL, ARHGDIB, ORM1, CCN5, DNTT, TIMM9, KPNA3, PLAAT1, FOLR1, TIAL1, WT1, C1QA, ELAVL1, MSR1, IL11, ACP2, SIX3, POP4,
CCNC, PRKACB, IGLL1, KMO, PAICS, DEPDC1, RAD23B, RBP4, MAP3K7CL, NFKB2, NEK7, ACTR3, PEA15, RSL1D1, MEST, ADAM9, RRM1, IL32, SLC43A3, CP, EIF5A, KRT7, PSMA2, RBPMS, TFEC,
CXCL10, ZNF274, HACD1, TRMT2B, HSPA8, PDE8B, KLHDC3, GNA13, GALNT14, ACTB, PRDX4, LSP1, CDC6, SUV39H1, AHSG, E2F2, EFEMP1, AGTR1, LMAN1, GSDME, EXOC5, IGFBP1, DLK1, TNS3, PSMD14,
MAD2L1, ARMCX6, CHEK1, NFE2, GANAB, ATG5, TGM2, FAM216A, CCDC86, RAB3GAP2, DONSON, MRPL3, PSTPIP2, TPM4, DCUN1D4, LOX, CLEC10A, APOB, PLOD2, GBP1, COG7, SPP1, TPM1, BUB1, RPS6KA3,
MEA1, CPB2, COPS4, GLIPR1, ASGR2, HLF, KRT18, LITAF, EXT1, TXNDC9, BHMT2, FOSL1, VAMP8, TCTA, TGFBI, PMM2, OSBPL10, CALR, HNMT, CLEC2B, RFC3, HSP90AB1, PSMA6, CPED1, HSPA14,
COL4A6, COL4A5, PRIM2, PRMT1, PRKCH, GTF3A, ENO1, HSD17B6, ITGB6, DYNLT1, PON3, EREG, ATP5F1C, CRLF1, CITED1, GSTO1, OLR1, BCAT1, EML4, ZWINT, PSME3, MCUB

Down-regulated or lower (245):
KMT5B, NRN1, CLCA1, MX1, INSIG1, CDH1, SPINT2, CDH17, PLBD1, ITM2C, TPSB2, OAT, IRS2, FBXO2, TUBB2A, MGP, SPRR1B, KLF5, DACH1, CSF2RB, SCUBE2, GOLM1, IGFBP5, BMP4, LTBP1,
SCD, CIAO3, S100P, SORD, IRF7, MUC13, RASA4, JMJD1C, POU2AF1, CLIC5, AHNAK2, GPM6B, PCSK5, TFF3, TST, ACVR1B, MXRA5, ISG20, NAT1, NEBL, FOXO4, GALNT6, HSPA2, PIK3R3, KRT6B,
CD9, GSTA4, KRAS, CDK5RAP3, SPRR1A, SERF2, PLAAT3, FDPS, GSTP1, PIP5K1B, SLC25A1, HEPH, WDTC1, HMGCR, SCPEP1, LAMP5, FBLN1, TPSAB1, ID1, CRISPLD2, DAXX, PRSS3, PDLIM4, CXCL8, COLEC12,
CDKN1A, DDAH2, MEF2C, EGR1, TSPAN13, ADIRF, SIRT3, SERPINB2, THY1, EBP, TSC22D3, PELI1, GPNMB, IGFBP6, CYP51A1, FGFBP1, TRPM4, NRCAM, PTPRE, CLTB, EFNB2, SPRR2B, MDK, KRT19, DSG3,
ATP10B, LPIN1, KLF10, KCNJ2, MFAP2, SFN, MAPK13, HMGCS1, PAN2, BIK, TSPO, TFF1, TIPARP, DHCR7, TPBG, IFI27, STMN2, COL5A2, CYBA, REG1A, SPINK5, KLF4, APOD, CCNG2, GLCE,
BRD2, MATN2, EPHB2, TCN1, VSNL1, IRS1, ST6GALNAC2, KLHL24, CXCL2, AGR2, INSR, PCDH9, FCGRT, MEIS1, ZNF423, EGR3, DSP, FDFT1, DPEP1, S100A14, NEFM, MT1X, TAC1, MYO6, CERS6,
KLK10, SERPINF1, FRAT2, CEACAM5, SQLE, FXYD3, ATP8A1, OLFM4, ASS1, SYT1, TUBB2B, TSPAN8, ABCA5, TXN, TBX3, RAB40B, CEBPA, KRT5, IFIT1, TRIM29, S100A10, ARHGEF40, VAMP1, NCOA2, SOX4,
SPINK1, IFI6, SNAP25, LY6D, KRT14, ALDH1A1, DHCR24, LAMA2, BEX1, AOPEP, RGS2, PPIC, MAB21L2, SYBU, KLK11, WIPI1, HSPA1A, NEFH, LGALS1, CYP26B1, HERPUD1, MTUS1, PI3, RUBCNL, SIRT1,
CARMIL1, SERINC5, ADD3, HOXC6, PDGFD, SPINK4, GULP1, LGALS4, GPX2, CXCL14, MYB, COL14A1, MAFB, ALDOC, TECR, KRT20, TM7SF2, RSRP1, PTCH1, HMOX1, BTG2, NPC2, TWIST1, BTG1, ADGRG2,
LSS, GAS1, BMP2, L1TD1, KLK6, ISG15, CTSG, MX2, OLFML3, HNRNPA1, TOB1, QPCT, DDIT4, CMAS, CPT1A, ATP5MC2, SLC12A2, CEACAM6, PFKL, OAS1

Set: Clonazepam
